Gene list: Minodronic acid_SW 1271
Species: Homo sapiens
Database: Harmonizome dataset Tahoe Therapeutics Tahoe 100M Perturbation Atlas
Description: Minodronic acid perturbation in SW 1271 cell line (Tahoe Therapeutics)
Set type: drug perturbation
Association: gene-drug perturbation associations by differential expression of gene following drug perturbation
Measurement: gene expression by RNA-seq

Increased expression (100):
HSP90B1 MYH9 FNDC3B PLOD2 ANGPTL4 AHNAK TPT1 LDHA INTS6 HMGA2 DST MACF1 FMNL2 PALM2AKAP2 SLC38A2 SMAD3 ZSWIM6 SH3KBP1 KCNMA1 PMEPA1 ASPH CEP250 SVIL SPTAN1 ERRFI1
LPP CAVIN1 ATXN1 AHNAK2 CANX AGAP1 EGFR CRIM1 LOC112694756 ANXA1 HIVEP2 RALY PLEC DLGAP4 CPNE1 NPAS2 SDC4 CAPRIN2 NDRG1 ANKRD11 ABTB2 DDX5 SEPTIN9 MTHFD1L DSCAM
NUMA1 BICD1 HSPA5 GPC5 PHF3 RAI14 N4BP2L2 COL5A1 PYGL PTK2 TBC1D8 GBE1 ERC1 AEBP2 SERPINE2 TNIP1 ELOF1 SAMD4A BMPR2 KDM4B HSP90AB1 BCAR3 IGFBP3 NT5E PRKCA
MICAL2 PODXL ITGA2 FMN1 ATM MAP4K4 UBE2E2 RNF213 PRR16 SFTPA2 APLP2 DNAAF9 ITGA3 FLNB ACTG1 UACA ARHGAP5 ACTN1 SYNJ2 FLNA HNRNPH1 STXBP5 VCL ANO6 ZFAND3

Decreased expression (100):
GAPDH, TOP2A, TAF1D, ZNF292, DIAPH3, CHD1, CENPF, AKAP9, ANKRD28, TPX2, MIS18BP1, BIRC3, RSRC2, CKAP2, SMC4, ECT2, SREK1, NAMPT, PCBP2, SPAG9, HJURP, DNER, SGO2, RAB7A, YBX3,
BRAF, RICTOR, TXNRD1, DDX46, MKI67, KIF5B, RB1CC1, KIAA1328, KIF23, CKAP2L, KIAA1958, CKAP5, HMMR, PDE4D, BAZ2A, R3HDM1, GOLGA4, PRKDC, RAB3GAP1, BSG, MAP4K5, RBM25, CENPE, RSF1, BIRC6,
RFC3, PRR11, CWF19L2, ARIH1, TTK, PIAS1, HBS1L, DYNC2H1, MRE11, CUL5, CAPN7, GAPVD1, SEPTIN7, STRN3, UGCG, POLR2A, BPTF, BUB1, SS18, WDPCP, BDP1, WAC, INVS, CCDC14, TENT2,
WDR43, ACTR2, RBM27, SKIC3, VEZT, KIF2A, PTPN12, TRA2A, ATXN2, ALG9, PRC1, TAX1BP1, AHCTF1, CNOT4, CENPK, NAV2, PSME4, ITCH, TFG, FTH1, RPL27A, CEP192, LCORL, NCEH1, PCM1
